Organism: Homo sapiens
Source: Harmonizome dataset Tahoe Therapeutics Tahoe 100M Perturbation Atlas
Set type: drug perturbation
Association: gene-drug perturbation associations by differential expression of gene following drug perturbation
Measurement: gene expression by RNA-seq

Increased expression (100):
- MYH9 (myosin heavy chain 9)
- SPTBN1 (spectrin beta, non-erythrocytic 1)
- FAT1 (FAT atypical cadherin 1)
- ASPH (aspartate beta-hydroxylase)
- PLEC (plectin)
- FLNB (filamin B)
- LMO7 (LIM domain 7)
- SEPTIN9 (septin 9)
- CMIP (c-Maf inducing protein)
- DST (dystonin)
- DOCK5 (dedicator of cytokinesis 5)
- NEDD4L (NEDD4 like E3 ubiquitin protein ligase)
- NCOR2 (nuclear receptor corepressor 2)
- AKAP13 (A-kinase anchoring protein 13)
- MPRIP (myosin phosphatase Rho interacting protein)
- ATXN1 (ataxin 1)
- SMAD3 (SMAD family member 3)
- AGAP1 (ArfGAP with GTPase domain, ankyrin repeat and PH domain 1)
- DSPP (dentin sialophosphoprotein)
- SHB (SH2 domain containing adaptor protein B)
- EZR (ezrin)
- GMDS (GDP-mannose 4,6-dehydratase)
- FRMD5 (FERM domain containing 5)
- RUNX1 (RUNX family transcription factor 1)
- WWC1 (WW and C2 domain containing 1)
- ACTN4 (actinin alpha 4)
- KMT2C (lysine methyltransferase 2C)
- PRAG1 (PEAK1 related, kinase-activating pseudokinase 1)
- ANO1 (anoctamin 1)
- CLIP2 (CAP-Gly domain containing linker protein 2)
- EXT1 (exostosin glycosyltransferase 1)
- NDRG1 (N-myc downstream regulated 1)
- ASAP2 (ArfGAP with SH3 domain, ankyrin repeat and PH domain 2)
- NCEH1 (neutral cholesterol ester hydrolase 1)
- RNF213 (ring finger protein 213)
- ZFAND3 (zinc finger AN1-type containing 3)
- CTBP2 (C-terminal binding protein 2)
- FOXP1 (forkhead box P1)
- MECOM (MDS1 and EVI1 complex locus)
- ARHGAP32 (Rho GTPase activating protein 32)
- ARHGEF12 (Rho guanine nucleotide exchange factor 12)
- GPRC5A (G protein-coupled receptor class C group 5 member A)
- ZBTB20 (zinc finger and BTB domain containing 20)
- VMP1 (vacuole membrane protein 1)
- RAD51B (RAD51 paralog B)
- RABGAP1L (RAB GTPase activating protein 1 like)
- ERRFI1 (ERBB receptor feedback inhibitor 1)
- HKDC1 (hexokinase domain containing 1)
- SPTAN1 (spectrin alpha, non-erythrocytic 1)
- PSD3 (pleckstrin and Sec7 domain containing 3)
- AHNAK2 (AHNAK nucleoprotein 2)
- PTPRN2 (protein tyrosine phosphatase receptor type N2)
- PPL (periplakin)
- KIAA1217 (KIAA1217)
- EDA (ectodysplasin A)
- RALGAPA2 (Ral GTPase activating protein catalytic subunit alpha 2)
- ALCAM (activated leukocyte cell adhesion molecule)
- FOXO3 (forkhead box O3)
- AHNAK (AHNAK nucleoprotein)
- ZSWIM6 (zinc finger SWIM-type containing 6)
- BBS9 (Bardet-Biedl syndrome 9)
- ANXA1 (annexin A1)
- RAB10 (RAB10, member RAS oncogene family)
- CTNND1 (catenin delta 1)
- PGK1 (phosphoglycerate kinase 1)
- EXOC6B (exocyst complex component 6B)
- LIPH (lipase H)
- TCF7L2 (transcription factor 7 like 2)
- ITGA3 (integrin subunit alpha 3)
- TANC2 (tetratricopeptide repeat, ankyrin repeat and coiled-coil containing 2)
- SIK3 (SIK family kinase 3)
- EFNA5 (ephrin A5)
- MYO15B (myosin XVB)
- PICALM (phosphatidylinositol binding clathrin assembly protein)
- IL1RAP (interleukin 1 receptor accessory protein)
- BTBD9 (BTB domain containing 9)
- INTS6 (integrator complex subunit 6)
- OXR1 (oxidation resistance 1)
- APP (amyloid beta precursor protein)
- ARID5B (AT-rich interaction domain 5B)
- AHRR (aryl hydrocarbon receptor repressor)
- ST14 (ST14 transmembrane serine protease matriptase)
- NONO (non-POU domain containing octamer binding)
- ATF7IP2 (activating transcription factor 7 interacting protein 2)
- SKAP1 (src kinase associated phosphoprotein 1)
- ZC3H12B (zinc finger CCCH-type containing 12B)
- TEAD1 (TEA domain transcription factor 1)
- DENND4A (DENN domain containing 4A)
- EMP1 (epithelial membrane protein 1)
- PCSK5 (proprotein convertase subtilisin/kexin type 5)
- SND1 (staphylococcal nuclease and tudor domain containing 1)
- SYNJ2 (synaptojanin 2)
- KLHL29 (kelch like family member 29)
- TNRC6B (trinucleotide repeat containing adaptor 6B)
- EEPD1 (endonuclease/exonuclease/phosphatase family domain containing 1)
- C6orf132 (chromosome 6 open reading frame 132)
- SBF2 (SET binding factor 2)
- ELF3 (E74 like ETS transcription factor 3)
- SLC20A2 (solute carrier family 20 member 2)
- WNK1 (WNK lysine deficient protein kinase 1)

Decreased expression (100):
- HSP90B1 (heat shock protein 90 beta family member 1)
- HSPA5 (heat shock protein family A (Hsp70) member 5)
- ARL6IP1 (ARL6 interacting reticulophagy regulator 1)
- NPSR1 (neuropeptide S receptor 1)
- HSP90AA1 (heat shock protein 90 alpha family class A member 1)
- S100A6 (S100 calcium binding protein A6)
- PDIA3 (protein disulfide isomerase family A member 3)
- GAPDH (glyceraldehyde-3-phosphate dehydrogenase)
- TMSB10 (thymosin beta 10)
- CEACAM5 (CEA cell adhesion molecule 5)
- HSP90AB1 (heat shock protein 90 alpha family class B member 1)
- PPDPF (pancreatic progenitor cell differentiation and proliferation factor)
- CDK2AP2 (cyclin dependent kinase 2 associated protein 2)
- B2M (beta-2-microglobulin)
- CEACAM6 (CEA cell adhesion molecule 6)
- AGR3 (anterior gradient 3, protein disulphide isomerase family member)
- PDIA4 (protein disulfide isomerase family A member 4)
- GARS1 (glycyl-tRNA synthetase 1)
- GOLGA4 (golgin A4)
- IARS1 (isoleucyl-tRNA synthetase 1)
- RPLP1 (ribosomal protein lateral stalk subunit P1)
- LOC112694756 (uncharaterized LOC112694756)
- SLC38A1 (solute carrier family 38 member 1)
- P4HB (prolyl 4-hydroxylase subunit beta)
- TMBIM6 (transmembrane BAX inhibitor motif containing 6)
- EIF1 (eukaryotic translation initiation factor 1)
- ATF5 (activating transcription factor 5)
- AGR2 (anterior gradient 2, protein disulphide isomerase family member)
- GSTP1 (glutathione S-transferase pi 1)
- RPS3 (ribosomal protein S3)
- TOP2A (DNA topoisomerase II alpha)
- RPL35 (ribosomal protein L35)
- TMEM123 (transmembrane protein 123)
- RPL12 (ribosomal protein L12)
- CALR (calreticulin)
- AKAP9 (A-kinase anchoring protein 9)
- FTH1 (ferritin heavy chain 1)
- RPL23 (ribosomal protein L23)
- RPL8 (ribosomal protein L8)
- KRT18 (keratin 18)
- RPS19 (ribosomal protein S19)
- S100A9 (S100 calcium binding protein A9)
- GNAS (GNAS complex locus)
- PDIA6 (protein disulfide isomerase family A member 6)
- APLP2 (amyloid beta precursor like protein 2)
- EIF2S2 (eukaryotic translation initiation factor 2 subunit beta)
- S100A10 (S100 calcium binding protein A10)
- PPFIA1 (PPFI scaffold protein A1)
- POTEF (POTE ankyrin domain family member F)
- PCBP2 (poly(rC) binding protein 2)
- TAX1BP1 (Tax1 binding protein 1)
- CLU (clusterin)
- HYOU1 (hypoxia up-regulated 1)
- PABPC1 (poly(A) binding protein cytoplasmic 1)
- RPS5 (ribosomal protein S5)
- RPS21 (ribosomal protein S21)
- RBM39 (RNA binding motif protein 39)
- HERPUD1 (homocysteine inducible ER protein with ubiquitin like domain 1)
- NUCKS1 (nuclear casein kinase and cyclin dependent kinase substrate 1)
- CEMIP (cell migration inducing hyaluronidase 1)
- GFPT1 (glutamine--fructose-6-phosphate transaminase 1)
- ERO1A (endoplasmic reticulum oxidoreductase 1 alpha)
- RPL18 (ribosomal protein L18)
- YBX1 (Y-box binding protein 1)
- ASNS (asparagine synthetase (glutamine-hydrolyzing))
- RPL28 (ribosomal protein L28)
- PFN1 (profilin 1)
- PSMA7 (proteasome 20S subunit alpha 7)
- MTHFD2 (methylenetetrahydrofolate dehydrogenase (NADP+ dependent) 2, methenyltetrahydrofolate cyclohydrolase)
- CBX3 (chromobox 3)
- MAP3K13 (mitogen-activated protein kinase kinase kinase 13)
- CANX (calnexin)
- CLDN7 (claudin 7)
- MUC17 (mucin 17, cell surface associated)
- BCLAF1 (BCL2 associated transcription factor 1)
- S100A11 (S100 calcium binding protein A11)
- SNX9 (sorting nexin 9)
- SYNE2 (spectrin repeat containing nuclear envelope protein 2)
- FTL (ferritin light chain)
- KLK10 (kallikrein related peptidase 10)
- RPS6 (ribosomal protein S6)
- MAP1LC3B (microtubule associated protein 1 light chain 3 beta)
- WDR45B (WD repeat domain 45B)
- SET (SET nuclear proto-oncogene)
- CAMTA1 (calmodulin binding transcription activator 1)
- IQGAP1 (IQ motif containing GTPase activating protein 1)
- JPT1 (Jupiter microtubule associated homolog 1)
- BIRC6 (baculoviral IAP repeat containing 6)
- UGCG (UDP-glucose ceramide glucosyltransferase)
- DHRS2 (dehydrogenase/reductase 2)
- DSG2 (desmoglein 2)
- DEK (DEK proto-oncogene)
- APOL6 (apolipoprotein L6)
- TENM1 (teneurin transmembrane protein 1)
- RPLP0 (ribosomal protein lateral stalk subunit P0)
- EIF4G2 (eukaryotic translation initiation factor 4 gamma 2)
- SCAF11 (SR-related CTD associated factor 11)
- XRN1 (5'-3' exoribonuclease 1)
- RAB2A (RAB2A, member RAS oncogene family)
- TES (testin LIM domain protein)

Gene set: Panobinostat_KATO III
Panobinostat perturbation in KATO III cell line (Tahoe Therapeutics)
